Gene set: GSE122509,GSE122513 2 V 0 IBRUTINIB HUMAN
Species: Homo sapiens
Database: Enrichr library RummaGEO DrugPerturbations 2025
Study: GSE122509, GSE122513
Set type: genes differentially expressed after treatment with a drug or compound
Resource: https://rummageo.com/

Up-regulated or higher (383):
DYNC2I1, CALCOCO2, HELZ2, TCF7L2, POU2F2, CCDC184, SCML2, PLPP5, MAFA, MKRN1, FRA10AC1, SESTD1, CSNK1E, PRKAR2B, TRIM33, RAB40B, PRXL2A, ZBTB18, STRBP, CKM, PSMB5, AS3MT, CECR2, CBX1, GNPDA1,
ANKRD12, PRR7, DST, HDAC9, SBK1, S1PR1, PGPEP1, ADAMDEC1, NCS1, HIBCH, CATSPERT, FBXO45, TMEM106C, PRTN3, NBPF10, C8orf88, CBY1, UBASH3B, ANKRD36C, SKOR1, PNRC1, NETO2, ERG28, FDFT1, PHIP,
WWC3, ZNF232, NREP, WDR48, DSCAM, BAZ2B, ASNS, N4BP2L2, CLASP1, PIM2, SESN2, B4GALNT1, EXOC6B, SDC1, CLASP2, CSTB, ACVR2A, AJUBA, METTL9, PTPRU, ZNF211, PTPRF, PTMS, HNRNPCL4, ZBED6,
FBXO25, KCNK12, EPB41L1, CHD7, PCNX1, TSEN34, MTCL1, SLC7A11, FZD9, HABP4, NECAB1, CYTH2, HS2ST1, PELI1, ZFHX2, RPL37, DHCR7, NCOA1, SMARCA1, BICRAL, N4BP2L1, RAB38, RPL35A, CXADR, MXD4,
GLCCI1, CLIP1, CETN2, ITM2A, EPB41L4B, MEIS2, TUBA1A, INSIG1, MVK, YPEL5, HS1BP3, SYCP2L, UBE2E3, IQCE, PDZD9, C19orf12, INTS6, MLLT11, SATB1, PTK2, RPL5, MFSD11, KDM5B, NCOA7, NPB,
PTRHD1, HBEGF, SEC62, PKMYT1, KIF1C, PKLR, CXXC4, HDGFL3, PTPN9, OVGP1, SYNRG, TMEM120A, BCAR1, DNAAF9, GALNT6, PI4K2A, OTUD7B, MNS1, LARP1B, C1GALT1, HEATR6, CAMSAP2, TMEM237, ERICH3, RFX3,
TMCO4, RNF213, FOXO3, PLCB1, MAP2K6, AOC3, KLHL24, BDH2, ARHGEF25, AGAP3, CLDN12, RAB3IP, PLAC8, BRD3, IKZF1, SPIB, WDR55, TAF9, LOC102724560, FYCO1, TTLL7, SOCS4, ZBED11, PFN2, UBE2H,
MSL1, RHOBTB3, PRDM1, ZNF638, EIF4EBP2, DBN1, N4BP2, PELI2, STXBP4, UBXN7, DUSP16, TMPRSS15, CD276, ARB2A, PRMT2, FNDC3B, LEF1, TET1, PIK3R3, ARHGAP15, AKT3, MAF, LMBR1, SNX24, CTNNBIP1,
DHRS7, GXYLT1, STAM, DENND4A, PHLDA1, ULK1, B9D1, NEK6, CORO1B, IRS2, SH3GLB1, ACSL3, CHN1, BTRC, PTEN, HMGCS1, STXBP1, TYRO3, ZMYM4, NME4, EPN2, LRFN3, OPTN, RNF11, CPNE2,
LZTS2, TFDP2, MOB3A, ZNF703, TESMIN, RADIL, PER3, WNT5B, SPPL3, CRACD, SCARB2, CD1D, RAP1GAP2, OCA2, CDV3, ACTR1A, MEX3A, IL18BP, XPO6, CALB2, PAIP1, PPM1H, IRGQ, ZNRF1, CPLANE1,
BTG1, SEPTIN11, FNIP2, ZNF608, PHACTR4, F2R, GYS1, CTDNEP1, CD300E, TRAPPC5, LAMTOR4, NBPF1, ZNF532, GOLGA7B, AP3M2, SPEF2, PUM1, ST3GAL5, CDK2AP1, TP53BP1, MARCKS, HNRNPLL, MAP1B, PCGF5, NINL,
TRIM69, SCD, AMOT, SSBP2, CTTN, ARHGAP9, MEA1, CEP128, SMIM10L1, FNDC5, ABCG1, OR2C1, AKAP9, HIGD1C, TIMM8A, BLOC1S1, UNC5B, ELAPOR1, STK25, KIF3C, MEF2C, IQSEC1, DTX1, DNMT3A, DNASE2,
FNBP1L, AFDN, KLHL23, PRKCI, GADD45G, SLC48A1, ZNF71, LAMA4, NUMA1, AGO4, NFATC2, CORO2A, SVIP, NT5C3B, NOL4L, TMT1A, SOX11, BAIAP2L1, RIMS3, FMNL3, CALM3, MTRFR, C8orf82, TAOK1, EPC1,
HMGCR, DCTN2, GRM4, ZRSR2, DHCR24, EI24, SCCPDH, NEK11, ARHGEF40, SLC13A4, PCDHA4, ADAM22, CIITA, TUG1, CCDC110, ADAMTS16, UNC13C, CYP51A1, APBB1, ERBIN, AUTS2, TBC1D16, PANX2, QSOX1, SALL2,
TRAK2, SLC25A13, NHLRC4, RPS15A, CCDC121, UTP3, PNMA8B, GARRE1, PTPN12, HMBOX1, INSYN2A, UBE2J1, MGST3, BICD1, APLN, SC5D, ARID5B, CLMN, A1BG, TRPC4AP, MOB3C, ZDHHC23, EXOC7, ARPP21, GSTA4,
IRAG2, TTC17, CEP78, BCL7A, DYNC2H1, NBPF8, ZMYM1, ZMYND11

Down-regulated or lower (408):
OGFRL1, PPFIBP2, ITPR1, TNFRSF13C, NTNG2, MRTO4, ACADM, RASSF3, KLF13, HMMR, STAT5A, NOP14, PPIL4, GBE1, GAD1, HOXC9, MBNL1, RGS1, BTK, KIAA0930, RASSF2, ELK4, RPF1, GRB2, GEN1,
SLIT3, ARPC2, LPXN, GPR183, DDX56, CD55, TPM3, DR1, GMNN, IRF1, MUSK, CCDC25, CD81, UCHL5, RUNX3, PLP2, NPTX1, PPM1K, SYNGR1, CS, ADM2, MAP3K5, BDKRB2, PRKAR1B, PDHA1,
EEF2KMT, CSNK2A2, COMTD1, TBC1D1, MAN2B1, APEH, JAK1, PAG1, JAZF1, PLEKHA1, CELF2, PPP1R9B, UBE2F, DDX24, DDX55, NEK8, PSMB9, TACC3, TIMM50, INKA1, IFI16, CTSH, EZR, CD24, PDE4D,
POMT2, EGLN3, BCLAF1, LRRN1, LDHA, BZW2, GGNBP2, PRDM15, PIK3CG, FAM81A, ADCY5, TTC4, JDP2, RPS6KA2, EFR3A, AEBP1, DTX3L, IVD, NDUFA9, PRR11, DOCK2, SH3KBP1, TEX19, XYLT1, VEGFB,
NR4A1, FGR, ETS2, TFAM, FKBP5, CARD6, GPR150, NDST2, AGAP2, TTC39C, ZMIZ1, GNL1, TMC6, TAGLN2, CYCS, LIMD2, CNRIP1, CHST15, TUBA8, FAH, DHFR, MGMT, CREB5, KCNAB2, PTPRC,
EIF1AX, TNFRSF14, MS4A1, MAPK12, CD38, NRXN2, CREB3L3, PTPN7, TKFC, SMC6, TRIM25, CCNB1, DAPP1, MRPS34, DNPEP, MMP19, IFI30, IQGAP2, PROZ, TRAF3IP3, ARF3, PRUNE2, HR, GUCA1ANB-GUCA1A, APOBEC3C,
GPR155, CPT1A, LGALS1, DHTKD1, SETD7, L1TD1, SCAF11, ANAPC7, COG2, BNIP2, LHX2, IL10RA, FKBP4, SEPTIN9, RRBP1, AFF2, SH3PXD2A, IL16, ZNHIT6, ARAP2, SLC17A9, NOC2L, ADAT2, TENT5C, HMGN5,
CCDC78, TPM2, COL6A1, WARS1, ARPC5L, PRKAR1A, ARFGEF2, CD48, TRNP1, MYH9, SLC25A23, SIGLEC5, EHD1, ASPM, LSP1, PHACTR1, ARHGAP10, TPCN2, GRK5, NMI, GPATCH11, SNX5, ATP6V1E1, HPS4, PFKP,
MRPL58, SPC25, PEDS1, EPS8L2, CLEC2D, ATP6V0A2, RRP15, HEXB, STAT6, METAP2, MYO1F, MSN, PPARGC1B, ANXA2, APOBEC3F, SCIN, LYN, LRRIQ4, PKP4, KCNH8, USP36, UTP23, URB1, TMEM184A, TNFRSF1B,
SMIM14, PBK, PSME1, IDH3A, RAB7A, SPRYD7, WIPI2, API5, DKC1, HSPD1, HPS1, RAD9A, ITSN1, CCR7, METTL13, SSTR2, CRB3, TTPAL, RRP1B, SMG6, CAMK4, PEG10, FLNB, ATXN7L1, JAML,
CDK6, ALDH3A2, SLC43A2, CCDC69, RNF126, AK4, RIPOR2, LYAR, FYTTD1, CHAF1A, SAMD10, EIF4A1, MRPS18B, TOB1, WDFY4, ANXA6, SRGAP2B, TFEC, PKM, PON1, PDGFA, GATAD2A, EPHB2, TENT4B, LMCD1,
RMND5A, SKIL, SHANK1, VOPP1, ELAC2, CTSS, PMP22, SORL1, MIS18BP1, LRP8, TUBB2B, OARD1, DHRS12, HOOK1, FAM209A, GSTCD, BMS1, PA2G4, METRNL, TRPM2, TMEM9B, NIN, HOXC4, MCOLN2, ADARB1,
NUF2, MCCC2, ISG20, CIB1, AATF, B2M, AGXT, MRPS9, TYW5, SMARCA4, MDGA1, WDR43, AHNAK2, NOP56, ANLN, SLC16A3, UTRN, CLEC1B, PARVB, CLSTN1, NACC2, BCL11A, FOXN4, LAPTM5, HJURP,
GM2A, MT1F, ATP1A4, GRIK3, VAV2, SWAP70, MPZ, NKX6-2, DPYSL2, IRF5, AFF3, PLXND1, ANKRD17, POTEF, BASP1, SLC5A10, TARP, GRIA1, PLPPR3, SEPTIN7, LRRFIP1, BICD2, ENO1, RECQL, AFG3L2,
DDN, PTGR3, H1-2, CYRIA, ADAMTS13, GCNT1, PDE9A, NRP2, LDOC1, GSTT4, ZNF467, SNRPD3, ELF4, SCN3A, PODXL, GFI1, CORO6, GPX1, NUB1, CTSZ, TRPS1, GXYLT2, AK1, YBX3, FOXO1,
MACC1, TIMM17A, CCNK, ESPNL, CHST12, SH2D5, AMDHD2, FCF1, POLK, CHD4, ARHGDIB, COL9A3, DNAJC5, S100A4, PSD4, ID2, TRIM44, TUBA4A, SELENOK, CDIP1, CUX2, SNX11, ANXA1, MIA3, SEPTIN6,
SHMT2, CD63, CCDC34, PTGS1, CANX, FLT3, CYTIP, HLA-A
